LJP006 A375 24H-KIN001-043-0.12
Homo sapiens, Enrichr library LINCS L1000 Chem Pert

Set type: genes differentially expressed after treatment with a drug or compound
Resource: https://clue.io/

Up-regulated or higher (61):
- SLC1A4 (solute carrier family 1 member 4)
- FZD7 (frizzled class receptor 7)
- SPTAN1 (spectrin alpha, non-erythrocytic 1)
- PTGS2 (prostaglandin-endoperoxide synthase 2)
- RBP1 (retinol binding protein 1)
- SCG2 (secretogranin II)
- ICA1 (islet cell autoantigen 1)
- BMP7 (bone morphogenetic protein 7)
- CXCL8 (C-X-C motif chemokine ligand 8)
- ARHGEF3 (Rho guanine nucleotide exchange factor 3)
- RHOB (ras homolog family member B)
- CXADR (CXADR cell adhesion molecule)
- CEMIP2 (cell migration inducing hyaluronidase 2)
- CLPTM1 (CLPTM1 regulator of GABA type A receptor forward trafficking)
- ARL4C (ARF like GTPase 4C)
- NUPR1 (nuclear protein 1, transcriptional regulator)
- IL1RN (interleukin 1 receptor antagonist)
- EPHX1 (epoxide hydrolase 1)
- SLPI (secretory leukocyte peptidase inhibitor)
- SCG5 (secretogranin V)
- IGFBP4 (insulin like growth factor binding protein 4)
- FHL2 (four and a half LIM domains 2)
- CXCL5 (C-X-C motif chemokine ligand 5)
- ZYX (zyxin)
- FAH (fumarylacetoacetate hydrolase)
- CD24 (CD24 molecule)
- VAT1 (vesicle amine transport 1)
- AGT (angiotensinogen)
- ZMPSTE24 (zinc metallopeptidase STE24)
- LGR5 (leucine rich repeat containing G protein-coupled receptor 5)
- TLR4 (toll like receptor 4)
- DNAJC12 (DnaJ heat shock protein family (Hsp40) member C12)
- NQO1 (NAD(P)H quinone dehydrogenase 1)
- EMX2 (empty spiracles homeobox 2)
- MEIS1 (Meis homeobox 1)
- CLU (clusterin)
- MMP7 (matrix metallopeptidase 7)
- SERPINE1 (serpin family E member 1)
- AKR1B10 (aldo-keto reductase family 1 member B10)
- S100P (S100 calcium binding protein P)
- PTPRO (protein tyrosine phosphatase receptor type O)
- ALDH1A1 (aldehyde dehydrogenase 1 family member A1)
- DCUN1D4 (defective in cullin neddylation 1 domain containing 4)
- VLDLR (very low density lipoprotein receptor)
- NFATC4 (nuclear factor of activated T cells 4)
- CEMIP (cell migration inducing hyaluronidase 1)
- RETREG1 (reticulophagy regulator 1)
- LOC100505650
- CCL2 (C-C motif chemokine ligand 2)
- PTGS1 (prostaglandin-endoperoxide synthase 1)
- GDF15 (growth differentiation factor 15)
- SOD2 (superoxide dismutase 2)
- CHGB (chromogranin B)
- PSAT1 (phosphoserine aminotransferase 1)
- GUCY1A1 (guanylate cyclase 1 soluble subunit alpha 1)
- STMN2 (stathmin 2)
- LTF (lactotransferrin)
- APMAP (adipocyte plasma membrane associated protein)
- LXN (latexin)
- SNAP25 (synaptosome associated protein 25)
- UCP2 (uncoupling protein 2)

Down-regulated or lower (49):
- MXRA7 (matrix remodeling associated 7)
- NELL2 (neural EGFL like 2)
- PTTG1 (PTTG1 regulator of sister chromatid separation, securin)
- IGF1R (insulin like growth factor 1 receptor)
- USP6NL (USP6 N-terminal like)
- FGFR3 (fibroblast growth factor receptor 3)
- CCND2 (cyclin D2)
- COL4A1 (collagen type IV alpha 1 chain)
- S100A2 (S100 calcium binding protein A2)
- TPM1 (tropomyosin 1)
- DLGAP5 (DLG associated protein 5)
- BNIP3L (BCL2 interacting protein 3 like)
- PLAT (plasminogen activator, tissue type)
- XIST (X inactive specific transcript)
- MMP10 (matrix metallopeptidase 10)
- AXL (AXL receptor tyrosine kinase)
- ABCC5 (ATP binding cassette subfamily C member 5)
- JCHAIN (joining chain of multimeric IgA and IgM)
- CDC45 (cell division cycle 45)
- TBL1XR1 (TBL1X/Y related 1)
- HMGA2 (high mobility group AT-hook 2)
- TMSB15A (thymosin beta 15A)
- MOK (MOK protein kinase)
- TUSC3 (tumor suppressor candidate 3)
- FZD2 (frizzled class receptor 2)
- EFEMP1 (EGF-like fibulin extracellular matrix protein 1)
- KCNMA1 (potassium calcium-activated channel subfamily M alpha 1)
- HMGB2 (high mobility group box 2)
- CDC42EP3 (CDC42 effector protein 3)
- CCN2 (cellular communication network factor 2)
- MARCKS (myristoylated alanine rich protein kinase C substrate)
- IFI16 (interferon gamma inducible protein 16)
- CYP1B1 (cytochrome P450 family 1 subfamily B member 1)
- SNAI2 (snail family transcriptional repressor 2)
- ACSL3 (acyl-CoA synthetase long chain family member 3)
- ALDH1A3 (aldehyde dehydrogenase 1 family member A3)
- TCFL5 (transcription factor like 5)
- FOLR1 (folate receptor alpha)
- APOBEC3B (apolipoprotein B mRNA editing enzyme catalytic subunit 3B)
- RGS2 (regulator of G protein signaling 2)
- ERBB3 (erb-b2 receptor tyrosine kinase 3)
- CHN1 (chimerin 1)
- CAV2 (caveolin 2)
- RFX5 (regulatory factor X5)
- KIF20A (kinesin family member 20A)
- ASPM (assembly factor for spindle microtubules)
- PRSS23 (serine protease 23)
- CHRDL1 (chordin like 1)
- DSE (dermatan sulfate epimerase)
